# NPIPA3

Organism: Homo sapiens
Source: CM4AI KOLF21J CRISPRi Gene Perturbation Atlas, Harmonizome

Up-regulated genes (302):
DSPP, CNNM1, TMEM71, PPM1K, ARSH, LRRC24, IL15, SPDYE4, SLITRK2, DNAJC5B, TSPO2, PPIP5K2, RESP18, SCGB1A1, ANXA13, CWH43, MUCL1, CD3E, OPRK1, TEX26, MZB1, SDCCAG8, IL31RA, OPRD1, BTG4,
PMP2, CALHM1, FSTL5, NUP214, NKX2-4, IL17REL, NOTUM, SRGN, RGS4, MAP3K7CL, GAS2L2, ADAMTSL1, RAB3B, LITAF, TEX48, SEZ6, POLR1B, OR13A1, PLEKHA8, KLK15, ERLN, TTC9B, LRRC15, TESPA1, SAA4,
MROH2A, OR7D2, ATP5F1B, MS4A4E, COL20A1, MAGEA3, LYSMD2, POU4F1, PCDHGA9, KYAT1, GPR52, FIBIN, FOXP3, PRDM12, MRC1, PAX6, OOSP1, FSCN1, TPSD1, SPATA31G1, ACCSL, RXFP2, MAGOH, HNF1A, GBP6,
TLR6, REXO2, TCF23, SPDYA, GDAP1, SYT4, TPRA1, DIRAS2, TMEM100, PBOV1, WFDC11, GIMAP4, LY96, GP5, MBOAT4, NRN1, UQCRH, OR2J1, H3-5, OR6B3, STMN2, ADARB1, NEUROD2, ZFHX2, FSD2,
PLCB1, GRB2, ZSCAN16, AOX1, CSNK2A2IP, KHDC1L, KRAS, LGALS2, TMPO, MSH6, PRKDC, TDRD15, PSKH2, SSTR5, KIAA1614, PRSS22, RAB10, GOLGA6A, GASK1B, DPP10, PRDX6, TMEM271, SEC14L3, GREM1, GALNT18,
SEBOX, EIF4ENIF1, PSMA8, MEPE, UMOD, BLVRA, NR1I3, GH2, VSX2, CLRN2, EDN1, CRHBP, GGT6, SEPHS1, CXorf58, PEX5L, IGF2, RAB3D, MEOX1, PARPBP, PRSS8, PTH, CLIC3, ALOX5AP, SUMO4,
ATP13A5, GTPBP3, APLNR, CEP120, MT1X, NRXN1, UTP14A, FFAR1, WBP4, SLC5A7, SYP, NPAP1, OR5A1, RPGR, AAMP, CBLN3, ETFDH, FGF12, NXPH1, IL23R, CLEC19A, SORCS3, RPS6KA1, HDGFL1, ABCA9,
BPI, ZSCAN4, GATA6, SLC39A5, WDR87, NDUFAF7, HOPX, CALML6, RIT2, CA6, PAGE4, OSBPL7, UGT2B4, SLC16A2, CHI3L2, HSPE1, OR51M1, CLEC14A, CPLX3, CLCNKA, ENKD1, CELF3, SCML4, SYN1, PRLHR,
CCDC195, TBC1D21, DYNAP, LPA, SPOCK3, CIMIP5, PODN, RGS7, GPR55, SLC6A4, CYC1, GUCA1C, CANX, RNLS, RIMS1, GPLD1, PSCA, SEC63, BSN, BEND5, ALDH7A1, BPIFC, B4GAT1, CACNG3, NPHS2,
IL33, LRRN4, SLC25A41, CRIP2, TAF4B, BMP3, CEP15, RUBCN, SLC45A3, SLC36A3, C2CD4A, TATDN3, DRD2, GLYATL3, ZNF676, LY6S, SEL1L2, TGM4, SLC38A3, SPAG6, FGF3, VAX2, PADI6, ASB17, F2RL3,
FEM1A, NIP7, ZNF496, PRDM8, UGT2B11, LAMP3, CCDC78, SLC39A2, UBAP2, C1orf232, RASAL3, OR10G7, COQ8B, NAPSA, MESP1, SLC6A2, FOXA2, CYP2C19, PRRG3, IL7, MGST3, LPAR5, ODF2, LGI4, CABP4,
OR2AJ1, SENP7, FCN1, CSAD, CTXND2, GSX2, GPT, MS4A14, FGD5, WFDC6, CALB1, DHRS9, GPR158, MYOM3, BOLA2B, PLCD1, SERTAD1, AVP, DACH1, OR56B1, ADAM18, OR52A5, LRRC31, HS3ST6, CYP27B1,
KLRD1, GRK1
